Crizotinib (hydrochloride)_NCI-H596
Homo sapiens, Harmonizome dataset Tahoe Therapeutics Tahoe 100M Perturbation Atlas

Crizotinib (hydrochloride) perturbation in NCI-H596 cell line (Tahoe Therapeutics)

Set type: drug perturbation
Association: gene-drug perturbation associations by differential expression of gene following drug perturbation
Measurement: gene expression by RNA-seq

Increased expression (100):
VIM, HSP90AB1, NUP58, SPAG9, HSP90AA1, RPS16, MKLN1, FTL, HNRNPA1, CDC73, MYH9, DSCAM, TRA2B, KDM3A, YWHAE, OSBPL9, RPS3, UBR5, WAC, MT2A, PTMA, USP3, SETD5, HNRNPA2B1, PTP4A2,
ERO1A, TRA2A, ZFC3H1, RAB7A, EEF2, RICTOR, MEF2A, RTN4, HNRNPU, RYBP, RPL11, H3-3B, GOLGA4, RLF, ZFAND3, MATR3, NAMPT, PRRC2C, MAP4K5, PABPC1, MACF1, PGK1, SLC25A37, MSN, WSB1,
RPLP1, PDE10A, ARID4B, RPL12, IQGAP1, YWHAZ, KMT2C, ASH1L, OGA, BIRC6, ELL2, AKAP12, TAF1D, SPTBN1, RPS4X, MYCBP2, PICALM, RPS12, EIF1, SND1, VMP1, DNAJC5, ZNF292, HNRNPC, MSI2,
RPL23, BTAF1, P4HB, KTN1, IGF2BP2, RPS6, TTC3, ENO1, FMNL2, TMF1, SMYD3, RBPJ, PKM, HSP90B1, SLTM, ADAMTS6, CANX, SQSTM1, CTNNA1, PTK2, DYRK1A, LDHA, DST, RPL37, NKD1

Decreased expression (100):
- GBE1 (1,4-alpha-glucan branching enzyme 1)
- PRKCA (protein kinase C alpha)
- FN1 (fibronectin 1)
- COL5A2 (collagen type V alpha 2 chain)
- GPC6 (glypican 6)
- CD55 (CD55 molecule (Cromer blood group))
- PLCB1 (phospholipase C beta 1)
- HERC4 (HECT and RLD domain containing E3 ubiquitin protein ligase 4)
- GAPDH (glyceraldehyde-3-phosphate dehydrogenase)
- PDE4D (phosphodiesterase 4D)
- EFNA5 (ephrin A5)
- IGF2 (insulin like growth factor 2)
- RNF213 (ring finger protein 213)
- ERRFI1 (ERBB receptor feedback inhibitor 1)
- RIGI (RNA sensor RIG-I)
- TAS2R14 (taste 2 receptor member 14)
- RUNX1 (RUNX family transcription factor 1)
- PTPRM (protein tyrosine phosphatase receptor type M)
- PDLIM5 (PDZ and LIM domain 5)
- IMMP2L (inner mitochondrial membrane peptidase subunit 2)
- PSD3 (pleckstrin and Sec7 domain containing 3)
- EGFR (epidermal growth factor receptor)
- ASPH (aspartate beta-hydroxylase)
- SLC38A2 (solute carrier family 38 member 2)
- GNPDA1 (glucosamine-6-phosphate deaminase 1)
- ROBO2 (roundabout guidance receptor 2)
- NFIA (nuclear factor I A)
- PTPRG (protein tyrosine phosphatase receptor type G)
- MYO1E (myosin IE)
- BMERB1 (bMERB domain containing 1)
- LMO7 (LIM domain 7)
- PRELID2 (PRELI domain containing 2)
- MAML2 (mastermind like transcriptional coactivator 2)
- FRMD5 (FERM domain containing 5)
- FNDC3B (fibronectin type III domain containing 3B)
- FHIT (fragile histidine triad diadenosine triphosphatase)
- NABP1 (nucleic acid binding protein 1)
- CAMKMT (calmodulin-lysine N-methyltransferase)
- RAD51B (RAD51 paralog B)
- TENM3 (teneurin transmembrane protein 3)
- NF1 (neurofibromin 1)
- ARID2 (AT-rich interaction domain 2)
- GLIS3 (GLIS family zinc finger 3)
- ITPR2 (inositol 1,4,5-trisphosphate receptor type 2)
- YAP1 (Yes1 associated transcriptional regulator)
- DOCK5 (dedicator of cytokinesis 5)
- FOXP1 (forkhead box P1)
- CNKSR3 (CNKSR family member 3)
- MBD5 (methyl-CpG binding domain protein 5)
- PLOD2 (procollagen-lysine,2-oxoglutarate 5-dioxygenase 2)
- HMGA2 (high mobility group AT-hook 2)
- EGR1 (early growth response 1)
- EXT1 (exostosin glycosyltransferase 1)
- AP3B1 (adaptor related protein complex 3 subunit beta 1)
- JMJD1C (jumonji domain containing 1C)
- LPP (LIM domain containing preferred translocation partner in lipoma)
- MCL1 (MCL1 apoptosis regulator, BCL2 family member)
- SBF2 (SET binding factor 2)
- PITPNC1 (phosphatidylinositol transfer protein cytoplasmic 1)
- TBC1D22A (TBC1 domain family member 22A)
- LAMA4 (laminin subunit alpha 4)
- SEMA3A (semaphorin 3A)
- MMAB (metabolism of cobalamin associated B)
- ANKRD28 (ankyrin repeat domain 28)
- AGAP1 (ArfGAP with GTPase domain, ankyrin repeat and PH domain 1)
- ZBTB20 (zinc finger and BTB domain containing 20)
- STK24 (serine/threonine kinase 24)
- ARHGAP26 (Rho GTPase activating protein 26)
- NPAS2 (neuronal PAS domain protein 2)
- CALU (calumenin)
- CPEB4 (cytoplasmic polyadenylation element binding protein 4)
- PHLDA1 (pleckstrin homology like domain family A member 1)
- SLC2A3 (solute carrier family 2 member 3)
- SGIP1 (SH3GL interacting endocytic adaptor 1)
- ALCAM (activated leukocyte cell adhesion molecule)
- FAM107B (family with sequence similarity 107 member B)
- GPRC5A (G protein-coupled receptor class C group 5 member A)
- ANO6 (anoctamin 6)
- ERC2 (ELKS/RAB6-interacting/CAST family member 2)
- ZSWIM6 (zinc finger SWIM-type containing 6)
- P4HA1 (prolyl 4-hydroxylase subunit alpha 1)
- LRRFIP1 (LRR binding FLII interacting protein 1)
- PARD3 (par-3 family cell polarity regulator)
- OSBPL8 (oxysterol binding protein like 8)
- ATXN1 (ataxin 1)
- ANKRD12 (ankyrin repeat domain 12)
- ARHGAP12 (Rho GTPase activating protein 12)
- GFPT1 (glutamine--fructose-6-phosphate transaminase 1)
- COL6A3 (collagen type VI alpha 3 chain)
- CLIP2 (CAP-Gly domain containing linker protein 2)
- WNK1 (WNK lysine deficient protein kinase 1)
- USP34 (ubiquitin specific peptidase 34)
- TPT1 (tumor protein, translationally-controlled 1)
- HIVEP2 (HIVEP zinc finger 2)
- RAB10 (RAB10, member RAS oncogene family)
- SOD2 (superoxide dismutase 2)
- SLC38A1 (solute carrier family 38 member 1)
- EPS8 (EGFR pathway substrate 8, signaling adaptor)
- FNDC3A (fibronectin type III domain containing 3A)
- ARID1B (AT-rich interaction domain 1B)
